LRRC47
Homo sapiens, Harmonizome dataset CM4AI KOLF21J CRISPRi Gene Perturbation Atlas

leucine rich repeat containing 47.  (NCBI Entrez Gene Database, 57470)

Set type: gene perturbation
Association: gene-gene perturbation associations by differential expression of gene A following perturbation of gene B
Measurement: gene expression by RNA-seq

Increased expression (301):
CLEC4G, PLAAT4, GGTA1, PROP1, SLC28A2, ADAMTS18, PPIA, P2RX2, PGAM2, ATG9B, CERCAM, LRRK2, PCDHGB6, MRPL53, SLC25A41, CAMK2A, APOC2, CLDN22, TMEM190, TMEM253, MEIS2, GREP1, CISH, SLC39A12, WNT4,
B3GNT4, NWD2, RIBC1, HYCC1, NKX6-2, UPK2, GP1BA, SARNP, CCL5, OR2B6, PAX2, ARHGAP36, HSD3B7, GJA4, PKP1, MS4A6E, SERPINA11, RAI2, OR2A25, PLIN1, SPINK4, SLC6A3, PRB1, TRIM17, BTLA,
MTTP, OLIG1, LRRC10B, SPNS2, ZNF324, KCNE1, NEUROG3, ATOH8, MAGED4, MMP20, PRDM13, BMP3, PTGS1, C9orf152, PTGER2, GUCY2F, LRG1, OLFM4, ADH1A, NEU4, GABRA6, C19orf38, SLC9C2, GMFG, C11orf87,
FAM221B, ABCG4, MYO1G, BKGD, RD3, ELOVL3, ZNF441, OR52E5, GATA4, LTB, WBP11, GPR83, PNPLA1, FRK, OPN4, HIF1AN, DUSP8, SPI1, CXCL13, SPMIP10, TEKTL1, PNMA6F, EXOC1L, LRRC8C-DT, AGA-DT,
C20orf204, MINDY4B, TAFA3, ACOD1, GUCY1A1, CAVIN2, C7, SAA4, CXCL14, CD79A, OLAH, C3orf80, HPR, DDX19A, TEX101, IRF4, CCDC17, LIPG, RS1, OR2A1, SCRT2, ZNF573, NHLRC1, S100G, EXOC3L1,
TMEM179, GJD3, TCF23, PRR18, ZNF257, CFTR, APOBEC4, SH3TC1, SH3TC2, MYH15, RGS9BP, PBX4, ABCA10, ZNF541, CDC20B, HSD17B13, GSTT2B, AQP4, CTAGE9, NOX3, LCN2, MIEF1, OLFML1, ATAD1, NPHS2,
PTTG1IP, SIGLEC15, ALOX15B, BOLL, KLF1, RORB, RORC, OR3A1, GABRD, IL17REL, FNDC9, LRRC43, KCNK3, RBMXL3, MAB21L1, FAM209B, TPPP3, NT5DC4, HTR1B, CTSS, SOSTDC1, CTRB1, RGS8, MYLK2, RBBP8NL,
MAGEL2, BHMT, GAS2L2, ZC3H12D, SLC4A1, DRD4, C2CD4D, PCDHGA4, PCDHGA2, LMOD2, ALOXE3, IL40, TTC16, TEX12, SST, KLK4, SAMD7, FAM151A, ADRA1D, POLE2, IRX1, PSTPIP1, TRPM1, LOXL4, SNTN,
AOC1, LY6G5C, TM4SF1, CLNK, RP1, IFNK, IL37, ANXA8, STAP1, OVCH2, SP6, PLGLB2, FADS6, CACNG3, POTEJ, LDHC, FAM181B, SLC22A6, CYP2C19, PDXK, UHMK1, TMEM39B, EIF2B2, GM2A, GSTP1,
ZFP41, ECI1, ELMOD3, SAP25, HPGD, RBM3, TMT1B, ZNF404, MSH3, TAC1, SHC1, TOR4A, STARD3NL, PARK7, SEPTIN10, KLHL27, KATNBL1, PRKDC, PTPRG, HUS1, APEH, MORN2, RPS4X, UBL5, TSEN54,
NCAPH, PABPC1L, UBE2B, FRAS1, MLPH, SYNPO2, TENM2, TERF2, TNFRSF10D, RNF10, EDA2R, ZNF165, TAOK3, STXBP3, SUMO1, ZNF280D, LENG8, GRSF1, SH2B1, DNAJC2, KIAA1958, PI4KA, ZNF223, TARS1, THBS4,
MTR, STARD3, HP1BP3, H1-2, ZNF880, CCDC120, GBF1, ETV6, TTLL11, RARRES1, CYB5R1, SLC16A10, ZNF391, PUS1, NCBP2, ANKRD35, MYSM1, RASL12, SYNC, SERF2, PCGF2, ENG, NDUFB9, EBPL, ZDHHC15,
PIK3CD

Decreased expression (134):
SPA17, COA8, NLRC5, DDX46, A2ML1, INPP5K, BTBD17, NLRC4, JAK2, SHISA5, SPC25, PCGF1, HBQ1, INAFM1, DGKA, CDK20, ADCYAP1R1, CBARP, CPXM1, OSBPL2, ABCB6, IGSF22, FANCI, SPRYD3, PSMB9,
KIFC3, KCNK1, ING5, QRSL1, ASAP3, TIGD6, MCU, TAS2R5, CCDC13, HCRTR1, CALCA, SFXN3, SERPINE1, CSMD3, GRM2, CD38, GYS2, QPRT, TBX22, HPCAL4, GSG1, OSGIN2, PI15, ANKRD34A, LEKR1,
CYLD, KCNJ10, KISS1, BMX, FYTTD1, ADGRD1, ACSBG2, RASD1, PROC, HTR1E, MAMLD1, PEBP4, CCDC27, STAB2, PSME4, NALF2, TNMD, TGM2, ILF3, FRMPD1, EPN3, AMH, POU3F4, FOSB, POPDC2,
ZFAND2A, PKLR, RAB3A, PPP2R3A, SMAD2, VEGFB, GET1, FCGRT, PRKCQ, PLCXD3, MARCHF11, KCTD11, OTUB2, CPM, VPS26C, SEMA3E, DCBLD1, PCDHA9, ANKRD45, MBNL3, VSIG1, OSBPL6, DUSP22, MSL1, FBXO8,
GID8, ELAPOR1, LAMC1, AGPAT5, STUB1, TADA1, HDX, SEPHS2, MICALL2, DPP7, RUVBL1, MOK, EBF1, CC2D2B, GABBR2, CYP3A7, ZNF211, NARS2, BRF2, GAREM1, FAHD1, TRIM2, SLC4A11, RFX5, PNMA2,
FASTKD4, DDAH2, SLC15A1, USP35, NFRKB, CALB1, PCNX1, USP25, GRPR
